Gene list: LJP005 BT20 24H-NVP-BEZ235-0.12
Species: Homo sapiens
Database: Enrichr library LINCS L1000 Chem Pert
Set type: genes differentially expressed after treatment with a drug or compound
Resource: https://clue.io/

Up-regulated or higher (82):
H2BC5, RGS5, TMT1A, STON1, MAFF, SELENOP, BTG1, IL6ST, GRN, NPDC1, CCN2, H2AC6, SLC35E2B, FNBP1, PIK3IP1, HSD17B11, SORL1, ILK, ANGPTL2, VPS13C, CDK19, TLE1, CELF2, CALCOCO1, HBP1,
OSR2, NBR1, NEAT1, ST3GAL5, FOXN3, CYTH1, MT1F, MT1G, TAX1BP1, VAT1, RAMP1, RNF144A, SOX4, MT1X, ANKRD36B, GAB2, LXN, CD55, TPP1, KLHDC2, ARHGEF12, CAMK2N1, CCDC28A, CCNG2, OXA1L,
BEX1, ABHD4, ERBB3, SYNJ2, MXI1, IRS2, ANKRD10, PTGS1, DEPP1, N4BP2L1, ATG14, LRP10, MT1H, TGFB1I1, TSPAN4, SAT1, DST, TXNIP, PLEKHA5, RB1CC1, RALGDS, PDGFD, MAN2B1, SQSTM1, CDKN1B,
KLHL24, ENPP2, RBP1, MT1HL1, GPNMB, NINL, SMAD3

Down-regulated or lower (63):
AKR1B10, AKR1C3, AMIGO2, ATP1B1, BZW2, CAPN2, CCT2, CDC45, CDC6, CENPU, CKS1B, CRLF1, CSE1L, CYB561, CYB5A, CYP1B1, DTL, ENC1, FEN1, FGFR2, GINS1, GSTA1, GZMA, HPRT1, IARS1,
KRT14, KRT17, KRT6A, KRT6B, LIG1, LIMCH1, MCAM, MCM3, MMP12, MRPL12, MYCBP, NPR3, NTRK2, P4HB, PCLAF, PCNA, PGAM1, PGK1, PNP, PPP1R3C, PYCR1, RAN, RANBP1, RFC4, RRM2,
S100A6, S100A7, S100A9, SDF2L1, SERPINB5, SFN, SKP2, STAT1, TACSTD2, TDO2, TK1, TRIP13, TYMS
